# CPC006 HCT116 6H-3-methyladenine-10.0

Organism: Homo sapiens
Source: Enrichr library LINCS L1000 Chem Pert
Set type: genes differentially expressed after treatment with a drug or compound
Resource: https://clue.io/

Up-regulated or higher (92):
- PTPN13 (protein tyrosine phosphatase non-receptor type 13)
- CCNC (cyclin C)
- COCH (cochlin)
- NOS2 (nitric oxide synthase 2)
- KDM4A (lysine demethylase 4A)
- GNG5 (G protein subunit gamma 5)
- IQCH (IQ motif containing H)
- NPHS1 (NPHS1 adhesion molecule, nephrin)
- DTNA (dystrobrevin alpha)
- HTR5A (5-hydroxytryptamine receptor 5A)
- MAP2K2 (mitogen-activated protein kinase kinase 2)
- IL16 (interleukin 16)
- KDM5B (lysine demethylase 5B)
- NBR1 (NBR1 autophagy cargo receptor)
- LMO4 (LIM domain only 4)
- DPYSL4 (dihydropyrimidinase like 4)
- MT1G (metallothionein 1G)
- HACL2 (2-hydroxyacyl-CoA lyase 2)
- ZFAND5 (zinc finger AN1-type containing 5)
- KCNMA1 (potassium calcium-activated channel subfamily M alpha 1)
- PSMD10 (proteasome 26S subunit, non-ATPase 10)
- CCR1 (C-C motif chemokine receptor 1)
- ZNF787 (zinc finger protein 787)
- MTMR7 (myotubularin related protein 7)
- ZNF79 (zinc finger protein 79)
- RENBP (renin binding protein)
- NFKBIB (NFKB inhibitor beta)
- PCMT1 (protein-L-isoaspartate (D-aspartate) O-methyltransferase)
- IER3IP1 (immediate early response 3 interacting protein 1)
- TBX2 (T-box transcription factor 2)
- TGM2 (transglutaminase 2)
- DLD (dihydrolipoamide dehydrogenase)
- KRT5 (keratin 5)
- DHRS7 (dehydrogenase/reductase 7)
- NPHS2 (NPHS2 stomatin family member, podocin)
- PPID (peptidylprolyl isomerase D)
- ZNHIT6 (zinc finger HIT-type containing 6)
- CAPN10 (calpain 10)
- DBI (diazepam binding inhibitor, acyl-CoA binding protein)
- IL27RA (interleukin 27 receptor subunit alpha)
- RBCK1 (RANBP2-type and C3HC4-type zinc finger containing 1)
- NRP1 (neuropilin 1)
- CHML (CHM like Rab escort protein)
- LSM14A (LSM14A mRNA processing body assembly factor)
- NRXN2 (neurexin 2)
- PATJ (PATJ crumbs cell polarity complex component)
- CRTAP (cartilage associated protein)
- IFT81 (intraflagellar transport 81)
- ZNHIT3 (zinc finger HIT-type containing 3)
- CWC25 (CWC25 spliceosome associated protein)
- COX7C (cytochrome c oxidase subunit 7C)
- GJB3 (gap junction protein beta 3)
- LPCAT4 (lysophosphatidylcholine acyltransferase 4)
- ZNF783 (zinc finger protein 783)
- KAT8 (lysine acetyltransferase 8)
- HSPG2 (heparan sulfate proteoglycan 2)
- PIGF (phosphatidylinositol glycan anchor biosynthesis class F)
- GFAP (glial fibrillary acidic protein)
- PDPK1 (3-phosphoinositide dependent protein kinase 1)
- HUS1 (HUS1 checkpoint clamp component)
- IL17RC (interleukin 17 receptor C)
- ADAMTS8 (ADAM metallopeptidase with thrombospondin type 1 motif 8)
- NCR3 (natural cytotoxicity triggering receptor 3)
- CAST (calpastatin)
- GYG2 (glycogenin 2)
- EXT1 (exostosin glycosyltransferase 1)
- ASAP2 (ArfGAP with SH3 domain, ankyrin repeat and PH domain 2)
- HTR3A (5-hydroxytryptamine receptor 3A)
- TGFB1 (transforming growth factor beta 1)
- ACKR4 (atypical chemokine receptor 4)
- CDK5R1 (cyclin dependent kinase 5 regulatory subunit 1)
- LRPAP1 (LDL receptor related protein associated protein 1)
- HAVCR1 (hepatitis A virus cellular receptor 1)
- XK (X-linked Kx blood group antigen, Kell and VPS13A binding protein)
- P2RY14 (purinergic receptor P2Y14)
- MEIS3P1 (Meis homeobox 3 pseudogene 1)
- POU3F2 (POU class 3 homeobox 2)
- QKI (QKI, KH domain containing RNA binding)
- GM2A (ganglioside GM2 activator)
- NPY (neuropeptide Y)
- EPS15 (epidermal growth factor receptor pathway substrate 15)
- ZNHIT2 (zinc finger HIT-type containing 2)
- TM4SF1 (transmembrane 4 L six family member 1)
- ACVR1B (activin A receptor type 1B)
- DCTN5 (dynactin subunit 5)
- CEP104 (centrosomal protein 104)
- DUSP7 (dual specificity phosphatase 7)
- ABCB6 (ATP binding cassette subfamily B member 6 (LAN blood group))
- ADGRL4 (adhesion G protein-coupled receptor L4)
- HMGA2 (high mobility group AT-hook 2)
- APMAP (adipocyte plasma membrane associated protein)
- CADM4 (cell adhesion molecule 4)

Down-regulated or lower (56):
- GOLPH3L (golgi phosphoprotein 3 like)
- CEP83 (centrosomal protein 83)
- ARSD (arylsulfatase D)
- AKR1B1 (aldo-keto reductase family 1 member B)
- CYLD (CYLD lysine 63 deubiquitinase)
- DNAJC22 (DnaJ heat shock protein family (Hsp40) member C22)
- KLHL21 (kelch like family member 21)
- HEG1 (heart development protein with EGF like domains 1)
- ACTL7A (actin like 7A)
- SINHCAF (SIN3-HDAC complex associated factor)
- SOX11 (SRY-box transcription factor 11)
- AP3S2 (adaptor related protein complex 3 subunit sigma 2)
- CASP6 (caspase 6)
- ARHGAP35 (Rho GTPase activating protein 35)
- CAMKK2 (calcium/calmodulin dependent protein kinase kinase 2)
- JPT2 (Jupiter microtubule associated homolog 2)
- HNRNPAB (heterogeneous nuclear ribonucleoprotein A/B)
- AMZ2 (archaelysin family metallopeptidase 2)
- DLG3 (discs large MAGUK scaffold protein 3)
- APOC4 (apolipoprotein C4)
- ESRRA (estrogen related receptor alpha)
- GABRR2 (gamma-aminobutyric acid type A receptor subunit rho2)
- RAB3A (RAB3A, member RAS oncogene family)
- HNRNPL (heterogeneous nuclear ribonucleoprotein L)
- ASGR2 (asialoglycoprotein receptor 2)
- ZNF862 (zinc finger protein 862)
- ATXN7L1 (ataxin 7 like 1)
- RREB1 (ras responsive element binding protein 1)
- MISP (mitotic spindle positioning)
- ASMTL (acetylserotonin O-methyltransferase like)
- LINC01565 (long independently transcribed non-coding RNA 1565)
- SLC25A16 (solute carrier family 25 member 16)
- FHL2 (four and a half LIM domains 2)
- BRCA2 (BRCA2 DNA repair associated)
- ZNF821 (zinc finger protein 821)
- FGFR2 (fibroblast growth factor receptor 2)
- HSPA13 (heat shock protein family A (Hsp70) member 13)
- ZNF91 (zinc finger protein 91)
- AQP1 (aquaporin 1 (Colton blood group))
- CTNNA1 (catenin alpha 1)
- CREBL2 (cAMP responsive element binding protein like 2)
- DIAPH1 (diaphanous related formin 1)
- CHIC2 (cysteine rich hydrophobic domain 2)
- ANGEL2 (angel homolog 2)
- KCNK7 (potassium two pore domain channel subfamily K member 7)
- ARHGAP33 (Rho GTPase activating protein 33)
- REEP4 (receptor accessory protein 4)
- EN1 (engrailed homeobox 1)
- PPP2R5D (protein phosphatase 2 regulatory subunit B'delta)
- EEF1D (eukaryotic translation elongation factor 1 delta)
- CAPRIN2 (caprin family member 2)
- INPP1 (inositol polyphosphate-1-phosphatase)
- CRY2 (cryptochrome circadian regulator 2)
- ATP6V0C (ATPase H+ transporting V0 subunit c)
- AMT (aminomethyltransferase)
- GLP2R (glucagon like peptide 2 receptor)
